Oleic acid_RPMI-7951
Homo sapiens, Harmonizome dataset Tahoe Therapeutics Tahoe 100M Perturbation Atlas

Oleic acid perturbation in RPMI-7951 cell line (Tahoe Therapeutics)

Set type: drug perturbation
Association: gene-drug perturbation associations by differential expression of gene following drug perturbation
Measurement: gene expression by RNA-seq

Increased expression (100):
- STC1 (stanniocalcin 1)
- FN1 (fibronectin 1)
- SPTBN1 (spectrin beta, non-erythrocytic 1)
- FTH1 (ferritin heavy chain 1)
- HSPA5 (heat shock protein family A (Hsp70) member 5)
- HSP90AB1 (heat shock protein 90 alpha family class B member 1)
- HSP90B1 (heat shock protein 90 beta family member 1)
- AHNAK (AHNAK nucleoprotein)
- PLEC (plectin)
- SOD2 (superoxide dismutase 2)
- MYH9 (myosin heavy chain 9)
- ASPH (aspartate beta-hydroxylase)
- HLA-E (major histocompatibility complex, class I, E)
- EEF2 (eukaryotic translation elongation factor 2)
- SMAD3 (SMAD family member 3)
- CXCL8 (C-X-C motif chemokine ligand 8)
- HNRNPA2B1 (heterogeneous nuclear ribonucleoprotein A2/B1)
- TFPI2 (tissue factor pathway inhibitor 2)
- PPP1R15A (protein phosphatase 1 regulatory subunit 15A)
- HMGA2 (high mobility group AT-hook 2)
- KCNMA1 (potassium calcium-activated channel subfamily M alpha 1)
- TIPARP (TCDD inducible poly(ADP-ribose) polymerase)
- NPAS2 (neuronal PAS domain protein 2)
- ZBTB38 (zinc finger and BTB domain containing 38)
- BNIP3L (BCL2 interacting protein 3 like)
- CD109 (CD109 molecule)
- ERRFI1 (ERBB receptor feedback inhibitor 1)
- MMP14 (matrix metallopeptidase 14)
- HSP90AA1 (heat shock protein 90 alpha family class A member 1)
- OGT (O-linked N-acetylglucosamine (GlcNAc) transferase)
- ETS1 (ETS proto-oncogene 1, transcription factor)
- ARHGAP35 (Rho GTPase activating protein 35)
- HDLBP (high density lipoprotein binding protein)
- SLC6A6 (solute carrier family 6 member 6)
- TWIST2 (twist family bHLH transcription factor 2)
- EXT1 (exostosin glycosyltransferase 1)
- RUNX1 (RUNX family transcription factor 1)
- VEGFA (vascular endothelial growth factor A)
- H1-0 (H1.0 linker histone)
- FLNA (filamin A)
- GOLGB1 (golgin B1)
- HIVEP2 (HIVEP zinc finger 2)
- ITGB1 (integrin subunit beta 1)
- CANX (calnexin)
- FAM20C (FAM20C golgi associated secretory pathway kinase)
- OGA (O-GlcNAcase)
- DST (dystonin)
- ZSWIM6 (zinc finger SWIM-type containing 6)
- HOOK2 (hook microtubule tethering protein 2)
- GBE1 (1,4-alpha-glucan branching enzyme 1)
- NFE2L2 (NFE2 like bZIP transcription factor 2)
- KDM3A (lysine demethylase 3A)
- NAV2 (neuron navigator 2)
- USP9X (ubiquitin specific peptidase 9 X-linked)
- ARRDC3 (arrestin domain containing 3)
- PDLIM5 (PDZ and LIM domain 5)
- CALR (calreticulin)
- PLEKHA4 (pleckstrin homology domain containing A4)
- NAMPT (nicotinamide phosphoribosyltransferase)
- HPCAL1 (hippocalcin like 1)
- ALCAM (activated leukocyte cell adhesion molecule)
- KPNA4 (karyopherin subunit alpha 4)
- PHF3 (PHD finger protein 3)
- SLC39A14 (solute carrier family 39 member 14)
- NFATC2 (nuclear factor of activated T cells 2)
- GLS2 (glutaminase 2)
- SNX14 (sorting nexin 14)
- MACF1 (microtubule actin crosslinking factor 1)
- DNAJC5 (DnaJ heat shock protein family (Hsp40) member C5)
- EIF4A2 (eukaryotic translation initiation factor 4A2)
- TMF1 (TATA element modulatory factor 1)
- KYNU (kynureninase)
- FMNL2 (formin like 2)
- DSCAM (DS cell adhesion molecule)
- NRIP1 (nuclear receptor interacting protein 1)
- SPTAN1 (spectrin alpha, non-erythrocytic 1)
- PFKFB3 (6-phosphofructo-2-kinase/fructose-2,6-biphosphatase 3)
- HNRNPU (heterogeneous nuclear ribonucleoprotein U)
- DHRS3 (dehydrogenase/reductase 3)
- FGFR1 (fibroblast growth factor receptor 1)
- ICAM1 (intercellular adhesion molecule 1)
- SP100 (SP100 nuclear body protein)
- SEPTIN9 (septin 9)
- TGM2 (transglutaminase 2)
- APP (amyloid beta precursor protein)
- HSPA8 (heat shock protein family A (Hsp70) member 8)
- SPSB1 (splA/ryanodine receptor domain and SOCS box containing 1)
- EREG (epiregulin)
- MBD5 (methyl-CpG binding domain protein 5)
- FAT1 (FAT atypical cadherin 1)
- DCBLD2 (discoidin, CUB and LCCL domain containing 2)
- CTNNA1 (catenin alpha 1)
- NPM1 (nucleophosmin 1)
- LOC112694756 (uncharaterized LOC112694756)
- HLA-C (major histocompatibility complex, class I, C)
- EIF4G1 (eukaryotic translation initiation factor 4 gamma 1)
- HSPD1 (heat shock protein family D (Hsp60) member 1)
- IFI44L (interferon induced protein 44 like)
- ANXA2 (annexin A2)
- SDC4 (syndecan 4)

Decreased expression (100):
VIM, SPARC, COL1A1, TMSB10, B2M, SERPINE1, COL1A2, HLA-B, FTL, POTEF, IFI6, FRMD4A, NRP1, GAPDH, TIMP1, ZFP36L1, TIMP3, TPM1, TGFBI, S100A6, ZEB1, NDRG1, CDH13, MEF2A, RAB7A,
TNS3, APCDD1L, ADAMTS6, MARCKS, ZMYND8, INHBA, YWHAB, PTMA, GLIS3, PLOD1, RPS21, C1R, ABCA1, RPL35A, DLG1, ITGA11, S100A9, IFITM3, TENT5A, EML5, ZC3HAV1, TMEM178B, PFN1, ZBTB20, IGFBP5,
SEMA5A, VCAN, GNAS, SERPINE2, RPS19, TMEM158, PRSS23, ENO2, CST3, SLC24A3, F3, S100A11, TAGLN2, ENO1, TNNC1, LPAR1, ARL4C, TMEM87A, PAPSS2, MMP12, NAV1, CADM1, CALD1, EGR1, ACTG1,
EIF5B, IFI16, ADAMTS12, PITPNC1, PPIB, TCF12, SH3BGRL3, SERPINH1, CAPZB, CLMP, LGALS1, MAML3, SERF2, ACTR3, CDKN2A, LINC02762, NBAS, MT2A, TPI1, RAB2A, TAPBP, ATP13A3, IFITM1, PRRX1, EPSTI1
